Compound: nifedipine
Species: Homo sapiens
Database: DSigDB
Evidence: expression signature from Connectivity Map microarrays

Down in HL60 cells (47):
- NASP (nuclear autoantigenic sperm protein)
- TMEM135 (transmembrane protein 135)
- HEXIM1 (HEXIM P-TEFb complex subunit 1)
- RAB5C (RAB5C, member RAS oncogene family)
- LY9 (lymphocyte antigen 9)
- AGL (amylo-alpha-1,6-glucosidase and 4-alpha-glucanotransferase)
- TRHDE (thyrotropin releasing hormone degrading enzyme)
- ARMCX5 (armadillo repeat containing X-linked 5)
- ADD3 (adducin 3)
- SPC25 (SPC25 component of NDC80 kinetochore complex)
- RABGAP1L (RAB GTPase activating protein 1 like)
- AP3B1 (adaptor related protein complex 3 subunit beta 1)
- GNPTAB (N-acetylglucosamine-1-phosphate transferase subunits alpha and beta)
- EIF5A (eukaryotic translation initiation factor 5A)
- CLASP2 (cytoplasmic linker associated protein 2)
- ATF3 (activating transcription factor 3)
- FAR2 (fatty acyl-CoA reductase 2)
- RMDN1 (regulator of microtubule dynamics 1)
- EIF4G3 (eukaryotic translation initiation factor 4 gamma 3)
- ARHGAP15 (Rho GTPase activating protein 15)
- DIAPH2 (diaphanous related formin 2)
- DNAJC7 (DnaJ heat shock protein family (Hsp40) member C7)
- MCM4 (minichromosome maintenance complex component 4)
- TBC1D5 (TBC1 domain family member 5)
- VPS13B (vacuolar protein sorting 13 homolog B)
- IL1B (interleukin 1 beta)
- NR4A2 (nuclear receptor subfamily 4 group A member 2)
- PKP4 (plakophilin 4)
- TXNIP (thioredoxin interacting protein)
- JUN (Jun proto-oncogene, AP-1 transcription factor subunit)
- HNRNPD (heterogeneous nuclear ribonucleoprotein D)
- EGR1 (early growth response 1)
- BCAT1 (branched chain amino acid transaminase 1)
- CERS6 (ceramide synthase 6)
- PTGS2 (prostaglandin-endoperoxide synthase 2)
- INTS3 (integrator complex subunit 3)
- ADK (adenosine kinase)
- SKAP2 (src kinase associated phosphoprotein 2)
- FPR1 (formyl peptide receptor 1)
- ASCC3 (activating signal cointegrator 1 complex subunit 3)
- DPYD (dihydropyrimidine dehydrogenase)
- DHX9 (DExH-box helicase 9)
- THBS1 (thrombospondin 1)
- GLS (glutaminase)
- WWP1 (WW domain containing E3 ubiquitin protein ligase 1)
- KPNA1 (karyopherin subunit alpha 1)
- PHLDA1 (pleckstrin homology like domain family A member 1)

Up in HL60 cells (3):
- DUSP9 (dual specificity phosphatase 9)
- HMOX1 (heme oxygenase 1)
- RNASE1 (ribonuclease A family member 1, pancreatic)

Up in MCF7 cells (2):
HMOX1, SLC7A11

Up in PC3 cells (5):
- HSPA6 (heat shock protein family A (Hsp70) member 6)
- HMOX1 (heme oxygenase 1)
- HSPA1A (heat shock protein family A (Hsp70) member 1A)
- HNRNPD (heterogeneous nuclear ribonucleoprotein D)
- HSPA1B (heat shock protein family A (Hsp70) member 1B)
